4-Chloroaniline-75 mg/kg in CMC-Rat-Kidney-3d
Rattus norvegicus, Enrichr library DrugMatrix

Set type: genes differentially expressed in rat or human cells and tissues after a compound
Resource: https://ntp.niehs.nih.gov/drugmatrix/

Up-regulated or higher (326):
Tmcc2, Nat8f3, Stat3, Cdkn1a, Gclm, LOC120101643, Hrg, Cdo1, Card19, Dusp2, C17h6orf62-ps1, Zfp638, Cebpd, Hnrnpa1, Kmo, Lad1, Banf1, Manf, Rbbp7, Rab29, Pgap6, Rps20, Resf1, Use1, Rps8,
Hk1, Ldha, Pttg1ip, Palm2akap2, Ifrd1, Pnpla2, Rps11, Mif, Sult1c2a, Rhoa, Itgb1, Folr1, Cubn, Eif2s1, Crem, Pkp2, Tsc22d4, Ak4, Itprid2, Itgav, Bzw1, Etf1, Tpm4, Adamts1, Bex3,
Cyp2e1, P4hb, Comt, Tubb4b, Ube2j2, Acox1, Chka, Arfgap3, Sod2, Spsb1, Usp2, Ybx3, Sat2, Snrpel1, Grem1, Myh9, Golga7, Rps3a, Ergic1, Pfdn2, Ppp2ca, Alox15, Tsc22d1, Tacr1, Rheb,
Glul, Ackr3, Hspa5, Fat1, Rps17, Eps8, Atp1b1, Anp32e, Itm2c, Cipc, Larp4b, Eif3h, Pla1a, Cryab, B3GNT1, Cth, Glyatl2, Vmp1, Abcb6, Ctsd, Nr1d2, Ctsl, Slc4a4, Rps10, Ephx1,
Sdcbp, Gclc, Atp6v0e2, Fhl1, Mag, Cxcl16, Ppp1r1b, Rab6a, Gstt3, Fth1, Thnsl2, Mcl1, Lgals3, Rpl23, Cldn7, Pecr, Cltc, Anpep, Acta2, Alas2, Tln2, Hibadh, Popdc2, Hmox1, Ggh,
Eci3, Ndfip1, Dpp7, Cdv3l1, Slc25a30, Ubald1, G3bp2, Per1, Emc3, Cblb, Arl6ip5, F5, Hmga2, Hnrnpf, Fam76a, Cldn3, Ppfibp1, Pmvk, Chst10, Gpx2, Eif4e, Eef1b2, Acsm2, Srsf5, Etnk1,
LOC103690178, Pck1, Lrrfip1, Aldh6a1, Klf9, Slc20a1, Ppp1cb, Rab5a, Esam, Dab2ip, F3, Rab11fip5, Atp5mc2, Zfx, Bag3, Srxn1, Selenbp1, Cdk11bl1, Atp5mc3, Epcam, Adtrp, Gdi2, Rab21, Smim14, Baiap2,
Ciao2b, Csnk1d, Zfp36, Kcna2, Tsku, Rpl6, Pawr, Ctsh, Nr0b2, Wsb2, Tpt1, Irak2, Cryz, Ldhal1, Glod5, Fgl2, Cpq, Cxcl10, Hif1a, Plat, Hopx, Nedd4l, LOC690109, Tsc22d3, Ppcs,
Gnpnat1, Rarres2, Gsta2, Mccc1, Slc3a2, Rapgef5, Rfk, Tfam, Slc2a2, RGD1564906, Gars1, Slc3a1, Tns1, Ldhb, Gstp1, Hspa8, Dmgdh, Phb2, Prph, Dsp, Tmed9, Rida, Kdelr1, Dgat2, Rps19,
Syvn1, Snx5, Adora3, Cxcl11, Pax8, Stradb, Nnt, Atf3, Apoe, Dusp5, Ppfia4, Chd1l, Bpnt1, Rhoc, Zwint, St3gal6, Rrp7a, Sertad1, LOC120102456, Eif4a1, Sptbn1, Peli1, Slc27a2, Lcn2, Gda,
Rdh16, Minpp1, Slc6a18, Dnaja2, Cpt1a, Nlgn2, Gadd45a, Pcsk7, Agxt2, Ube2b, Hadh, Adh1c, Csrp1, Tmem252, Depp1, Upp1, Sdhd, Mgp, Spp1, Tmem248, Jade1, Cndp1, Klf4, Decr1, Plpp5,
Dcn, Slc22a12, Hbp1, Tnfrsf12a, Dstn, Uso1, Tor1aip1, Gldc, Ifngr1, Slc25a33, Clk4, Ednrb, Impact, Anxa1, Ivns1abp, Epb41l5, Hao2, Cyb5a, C1qc, Zfp36l2, Pigr, Cstb, Akr1a1, Apoo, Slc25a10,
Arl1, Ccn2, Pbld1, Tmed10, Ciapin1, Cdh1, Txnip, Anp32a, Ugdh, Pabir1, Dhtkd1, Babam2, Ndel1, Ccnl1, Nifk, Pgrmc1, Tprg1l, Acaa1b, Dnajb9, Fam107b, Fkbp5, Ankrd37, S100b, Herpud1, Klf6,
Pacsin2

Down-regulated or lower (274):
Aadat, Abhd17c, Acaa2, Acadm, Acy1, Acyp1, Adi1, Agrn, Aif1, Ak3, Akr7a3, Anapc5, Ankmy2, Ankrd10, Ankrd13c, Apcs, Arhgef18, Arl15, Arl2bp, Aspa, Atp5f1a, Atp5f1c, Atp5f1d, Atp5mc1, Atp5pb,
Atp5po, Atp6v1a, Atrnl1, Baz1b, Bckdhb, Bckdk, Bkgd, Bmal1, Bri3, Bsg, C13h1orf115, C1qbp, C5h1orf210, C7h8orf82, Calb1, Calm2, Calm3, Calml4, Cbx6, Cd74, Cdc50a, Cdipt, Cdkn2c, Cggbp1, Churc1,
Cisd1, Cisd3, Cln6, Clp1, Cltrn, Cmbl, Col4a5, Col6a3, Copz1, Cotl1, Cox5a, Cpd, Crocc, Crtap, Cuta, Cx3cl1, Cxcl12, Cxxc5, Cycs, Dao, Dcxr, Ddc, Defb1, Degs1, Dgkg,
Dhrs3, Dio1, Dnaaf9, Dnpep, Dock8, Dpp4, Dus1l, Dusp7, Dynll1, Echdc1, Eef2, Ehd1, Ei24, Eif4g2, Eln, Enpep, Entpd4, Espn, Ethe1, Fahd1, Fahd2a, Fbp1, Fgfr2, Flna, Fn3k,
Fundc1, Fxyd2, G0s2, G6pc1, Galnt11, Gatm, Gbe1, Gfm1, Glb1, Gpx3, Grhpr, Gsta3, Gucy1b2, Hbs1l, Hmgb2, Hs1bp3, Hsbp1, Hsd11b2, Hspa4, Hspe1, Ibsp, Id2, Id3, Igfbp5, Igsf11,
Immt, Ip6k1, Kank1, Khk, Kiaa1191, Kifc1, Klc1, Klk1b3, Kmt5a, Krt7, Lactb2, Lamtor1, Lamtor2, Laptm4b, Lgals3bp, Lhpp, Lig1, LOC100910973, Lrp2, Lrpap1, Lyz2, Map4k3, Marchf6, Marcks, Mavs,
Mdh2, Mpc1, Mpnd, Mrpl16, Mrpl28, Mrps12, Mrps16, Mrps23, Msrb1, Mtarc2, Mxd4, Ncbp1, Ndrg1, Ndufa10l1, Ndufa5, Ndufb10, Ndufb11, Ndufb7, Ndufb8, Ndufs7, Nedd4, Nek7, Nfe2l2, Nfib, Nid2,
Nit1, Nit2, Nme2, Nomo1, Npc2, Nr1h3, Nrep, Nudt4, Nudt7, Osgin1, Pah, Park7, Parp16, Pcolce, Pgk1, Pitpnb, Pklr, Plbd2, Plcg1, Plekha1, Ppp1ca, Prc1, Prdx2, Prkd3, Prss8,
Psat1, Psma1, Psma4, Psmd11, Psme1, Psph, PTHR1, Ptpn6, Pts, Pxmp4, Ranbp1, Rbpms2, Retsat, RGD1565889, Rps15, Rrm1, RT1-Da, Rtl8a, S100a4, Samm50, Scnm1, Sdhb, Selenop, Sert1, Sfrp2,
Sft2d2, Slc16a1, Slc19a1, Slc22a1, Slc22a18, Slc29a3, Slc40a1, Slc45a3, Slc6a8, Smad5, Smndc1, Snw1, Sod1, Sostdc1, Sparc, Spp2, Stmn1, Stmp1, Stt3b, Sumo3, Tagln, Tff3, Tgm2, Tgoln2, Thada,
Thap4, Tmed7, Tmem176a, Tmem50a, Tmem51, Tmpo, Tnc, Tpcn1, Trappc1, Trim35, Tst, Tuba1b, Tubb5, Txn1, Umod, Uqcrc2, Uqcrh, Vamp5, Vdac3, Washc3, Wbp2, Wdr77, Xylb, Zfp36l1
